Organism: Homo sapiens
Source: Enrichr library LINCS L1000 Chem Pert
Set type: genes differentially expressed after treatment with a drug or compound
Resource: https://clue.io/

Up-regulated or higher (131):
ABCA5 ABCA6 ABCF2 ACKR4 ACTL7A ADA ADAMTS8 ADARB1 ADH5 AGRN AKR1C3 AKT3 ALDH1L1 ANAPC5 ANXA2P1 ANXA2P2 APEH ARHGAP19 ARHGAP22 ARHGEF10 ASCL1 ATP6V0A1 ATP6V0E1 ATRAID ATXN2L
BIRC3 BTNL2 CACNA1G CACNB2 CALM1 CAPRIN1 CARHSP1 CCDC144A CCKAR CCNA2 CD63 CEP85 CHD5 CLCNKB CLN8 CLU CNPPD1 COCH COPZ1 COX7A2 DDX31 DEFB1 DICER1 DPYSL4 DTNA
DUSP22 EDA EDEM3 EHD2 EIF4E ENSA EPHX2 ESR1 ETF1 FAM131B FBXO24 GALR2 GAPDH GFAP GJD2 GNAT1 GNL2 GOLGA2 GPC4 GSAP GUF1 H2AX HAVCR1 HIC2 IFI44L
IGF2R IL22RA1 INPP5B ITGB5 ITGB6 KCNK5 KIAA0894 KLHL27 KNL1 KRT84 L1CAM LINC00574 LMO4 MACROH2A1 MAP2K2 MEIS3P1 MFNG MIA2 MT1G MTMR1 MTMR7 NBR1 NCR3 NEU2 NOX4
NPAS2 NPR2 NPTN NR3C1 NRP1 OCEL1 PIP PIP4K2A PLA2G2E PLS1 PLSCR2 PPFIBP2 PPIA PPP2R5D PRR14 RASA1 RNASEH2A RTN3 SLC29A1 SLC38A6 SNX6 TIPARP TM4SF1 ULK2 USP14
WASHC3 XK ZWILCH ZWINT ZXDB ZXDC

Down-regulated or lower (94):
ACRV1, ACTB, ADAM3A, ADAM5, ADCY1, ADGRE3, ADSS2, ALAD, ANKRD36BP2, ANXA2, ANXA5, APOC4, APOD, ARIH2, ARRB2, ASGR2, ASH1L, ATG2B, ATP6V0A2, ATP6V1D, BCL6, BOLA1, BRCA2, BRD4, BSPRY,
CD47, CD55, CDC6, CDK2, CDK7, CENPC, CES3, CHKA, CLSTN1, CNOT4, CNTLN, COASY, COBLL1, COL6A1, CRK, CYB561D2, CYP1A1, DCAKD, DDOST, DEGS1, DENND6B, DNAJC9, DPP4, DPYD, DSCC1,
DUSP3, DUSP4, EED, EFCAB14, EGFR, EIF1, EIF4EBP1, ELF5, EML3, FAM13A, FGFR2, FKBP4, FLJ11292, FOLH1, FPGT, FTCD, GABRR2, GNPDA1, GP2, GUCY1A2, HFE, HROB, JMJD6, LINC01558, LSR,
MYL9, PAFAH1B3, PIP4K2B, PLOD3, PSME2, RAB27A, RBM15B, RPS6, SATB1, SINHCAF, STAT5B, TENT5A, TGFBR2, TIMM17B, TNIP1, TSPAN4, TXNDC9, UBE3B, ZNF862

Gene list: CPC012 MCF7 24H-BRD-K85123403-10.0
